Organism: Homo sapiens
Source: Enrichr library RNAseq Automatic GEO Signatures Human
Set type: genes differentially expressed between conditions of a GEO RNA-seq study

Up-regulated or higher (250):
AAK1, ACP3, ADAMTS3, ADAMTSL3, AFF1, AKAP13, AKAP9, ANKRD52, AP000769.1, AR, ARFGEF3, ARG2, ARGLU1, ARHGAP32, ARHGEF12, ARID1B, ASTN2, ATF5, ATG2B, ATN1, ATP8A1, ATXN2, BCLAF1, BEND4, BIRC6,
BLOC1S6, BMPR2, BRD3, BRWD1, BSN, BTAF1, CACNA1D, CAMK1D, CASZ1, CBFA2T2, CCDC14, CCNL1, CDKL5, CEMIP2, CFLAR, CGNL1, CHD2, CHD3, CHD6, COBLL1, CPEB4, CPLANE1, CREBBP, CRISP3, CRYBG1,
CYP3A5, CYSLTR1, DICER1, DIP2B, DMXL1, DSEL, DYNC1H1, ELK4, EML6, EYA3, FAM228B, FAM241A, FLNB, FNIP2, FOLH1, FOXA1, FOXP1, FRK, FRYL, GASK1B, GCC2, GFPT1, GIGYF2, GOLGA3, GOLGA4,
GRIA2, GRIP2, GRPR, GUCY1A2, H2AC18, HCFC1, HECTD1, HECTD4, HERC1, HERC2P2, HIPK2, HNRNPA2B1, HSPG2, IQSEC1, IRS2, ITM2A, ITPR1, JMJD1C, KALRN, KCNH8, KCNK3, KHDRBS3, KIAA1217, KIAA1328, KLK4,
KMT2A, KMT2B, KMT2C, KMT2D, KPNA5, LAMA3, LAMA5, LENG8, LIFR, LNPEP, LRRC37A4P, LRRC58, LRRFIP1, LUC7L3, MACF1, MAP2, MAPK8IP3, MDN1, MIA3, MID1, MINDY2, MIPOL1, MLXIP, MORC4, MT-ATP6,
MT-CO1, MT-CO2, MT-CO3, MT-CYB, MT-ND1, MT-ND2, MT-ND4, MT-ND5, MTRNR2L1, MTRNR2L10, MTRNR2L12, MTRNR2L6, MTRNR2L8, N4BP2, NAALADL2, NCOA2, NCOR1, NCOR2, NEDD4L, NIN, NIPAL2, NKTR, NOPCHAP1, NPIPA1, NPY,
NRP1, NUCB2, OGT, OPRK1, PALM2AKAP2, PCNT, PCNX3, PEG10, PHC3, PHIP, PIK3C2A, PIKFYVE, PKD1, PLCB4, PLEC, PLEKHH1, PLXNB1, PNISR, PNN, POLE, POLR2M, PPM1E, PRKACB, PRKCA, PRSS23,
PRUNE2, PTAR1, PTPN21, PURA, RAB11FIP1, RAP1GAP, RBM47, RERE, RIF1, RNF152, RNF213, RP11-124L9.2, RPAP2, SAMD4A, SEC16A, SEC62, SEMA6A, SESN3, SI, SIM2, SLC12A2, SLC30A4, SLC37A1, SLC45A3, SLC5A3,
SLC60A1, SLCO5A1, SMAD2, SMG1P1, SOD2, SON, SPOCK1, SPON2, SPTAN1, SPTBN1, SPTBN2, SREK1, SRGAP3, SRRM1, SRSF11, SSPOP, STEAP2, SYNE2, SYTL2, SZT2, TACC1, TAOK1, TEAD1, TET2, TET3,
TMEFF2, TMEM212, TMEM45A, TNC, TNRC6C, TRIM56, TRIO, TSC1, TSC22D1, TXLNGY, UBR4, UGDH, UHMK1, UNC80, UTRN, VPS13B, VPS13D, WASH5P, WDFY3, WNK2, ZBTB20, ZNF462, ZNF649, ZNF652, ZNF704

Down-regulated or lower (250):
AC010970.2, ACKR3, ADIRF, AHCY, AIDA, AK2, ALDH1A1, ALDOA, ALDOC, AMD1, AOX1, ATP5F1A, ATP5F1B, ATP5MC3, ATP5MF, ATP5PB, ATP5PD, ATP6V0E2, BNIP3, C1QBP, CA12, CALR, CAPNS1, CBR1, CCNB1,
CCT3, CCT4, CCT5, CCT7, CCT8, CD81, CD99, CFL1, CHCHD2, CKB, CNBP, COX6A1, CYC1, DDIT4, ECHS1, EEF1A1, EEF1A2, EEF1B2, EEF1G, EEF2, EFNB2, EIF3B, EIF3D, EIF3E, EIF3K,
EIF4A1, EIF4B, ENO1, FAM162A, FAM174B, FIBP, FKBP4, GAMT, GAPDH, GART, GLO1, GPI, GPX1, GPX4, GRHPR, GTF3A, GUCY1A1, H1-2, H1-4, H2AC11, H2AC13, H2AX, H2BC13, H2BC15, H2BC4,
H2BC5, H2BC8, H3C10, H3C14, H3C15, H3C3, H4C11, H4C3, HINT1, HMGN1, HSP90AB1, HSPA8, ID4, IDH2, IGFBP2, ILF2, KISS1R, KLHDC3, KLK2, KLK3, LDHA, LDHB, LPCAT1, LRRC26, LSM4,
MIF, MKNK2, MRPL38, MYC, MYL12A, MYL12B, NACA, NBEAL1, NDRG1, NDUFV2, NHSL1, NIPSNAP1, NME1, NME2, NME4, NR2F6, OAZ1, ODC1, P4HA1, P4HB, PDIA3, PDIA4, PDIA6, PDK1, PEBP1,
PFKFB3, PFKFB4, PFKP, PFN1, PGAM1, PGAM5, PGK1, PHB1, PHB2, PIH1D1, PKM, PLAT, PLLP, PLOD1, PLOD2, POLD2, POLR2I, PPIA, PPIB, PPP1R14B, PRDX1, PRDX2, PRDX4, PRELID1, PREX1,
PRR15L, PSMD8, PTDSS1, RACK1, RAN, RHOA, RIMBP3C, RP1-34B20.21, RPL10A, RPL12, RPL13, RPL13A, RPL14, RPL15, RPL18, RPL18A, RPL19, RPL21, RPL23A, RPL24, RPL27, RPL27A, RPL29, RPL3, RPL30,
RPL32, RPL35, RPL35A, RPL36, RPL36A, RPL37A, RPL38, RPL4, RPL5, RPL7, RPL7A, RPL8, RPLP2, RPN1, RPS10, RPS11, RPS14, RPS15A, RPS18, RPS2, RPS29, RPS2P5, RPS3, RPS3A, RPS4X,
RPS4Y1, RPS5, RPS6, RPS7, RPS8, RPSA, RUVBL2, SCUBE2, SDHB, SF3B6, SHMT2, SINHCAF, SLC16A3, SLC4A2, SMARCD2, SNRPD2, SOD1, SPINT2, ST13, STIP1, SUMF2, TGM4, TMBIM6, TMED2, TMED3,
TMEM141, TMSB10, TNNT1, TPI1, TRGC1, TRMT112, TUBA1B, TUBA1C, TUBB4B, TUFM, TXN, TXNIP, TXNL4A, UBA52, UBB, UBE2M, UBE2S, UNC93B1, UQCRH, UQCRQ, VDAC2, VEGFA, VWA1, XRCC6, ZNF75A

Gene list: Soluble Guanylyl Cyclase Vcap GSE114738 2
Study: GSE114738
